Organism: Homo sapiens
Source: Enrichr library RNAseq Automatic GEO Signatures Human
Set type: genes differentially expressed between conditions of a GEO RNA-seq study

Up-regulated or higher (250):
AAMDC, ABI3BP, AC007192.4, AC009950.1, ADAMTS14, ADAMTS15, ADAMTS5, ADM, AGAP10P, AHNAK2, AMIGO2, ANGPTL4, ANKRD37, AOPEP, AP000769.1, APOBEC3G, ARFGAP3, ARLN, ARMCX3, ARMCX7P, ARRDC3, ATP6V1C2, AVIL, BCRP2, BMS1P10,
CAMK2B, CAMLG, CAPN12, CAPS, CCDC152, CCDC88B, CCL28, CCN1, CCN2, CCNG2, CCT6A3P, CDKN1C, CDRT4, CECR2, CENPW, CFAP65, CHURC1, CKLF-CMTM1, COL12A1, COL16A1, COL3A1, COL5A2, COLEC12, COX17, CPEB1,
CPT1B, CPXM1, CTC-435M10.3, CTD-2006C1.13, CTD-2510F5.6, CTD-3088G3.8, CXADR, CYP21A2, DNAJC15, DNAJC18, DNM1P51, DPT, DRC12, ECI2, EDN1, EFEMP1, EGR3, EIF1P4, EMILIN3, EMP1, F3, FAM107A, FAM161B, FBXO32, FGF2,
FGFR2, FN1, FNDC1, FOSB, FST, GALR1, GGACT, GOLGA6L4, GOLGA8F, GPR83, GPR85, GPRASP1, GRIP2, H2AC18, HEMK1, HGD, IGFBP5, INHBA, ITGB8, ITM2A, IZUMO4, KLHL13, KPNA7, KRT17, LDAF1,
LEMD1, LGI2, LGR5, LHFPL7, LOXL1, LST1, LTF, LYPD6B, LYRM9, MACC1, MDK, MFNG, MICA, MKRN2OS, MMP10, MMP3, MT1M, MTCO2P12, MTRNR2L1, MTRNR2L12, MTRNR2L4, MTRNR2L8, MYH11, MYO15A, NDP,
NDUFB1, NFATC4, NICN1, NKX6-2, NME7, NOPCHAP1, NOVA1, NOXA1, NPM1P37, NSG1, NTNG2, OBP2B, OCIAD2, OGA, OLFML2B, OTUD1, PALLD, PCSK5, PDGFA, PDIA2, PDXP, PFKFB4, PGM2L1, PHACTR3, PODN,
PPCS, PPM1N, PRELID2, PRF1, PRG4, PRR34, PSG4, PSORS1C1, PYURF, RARRES2, RASSF6, RBMS3, RIMBP3C, RNASE4, RNF170, RP11-12A20.7, RP11-163G10.2, RP11-249C24.12, RP11-298I3.5, RP11-392E22.9, RP11-434D12.1, RP11-452N17.1, RP11-455G16.1, RP11-466H18.1, RP11-47I22.4,
RP11-864N7.2, RP11-977G19.10, RP4-583P15.14, RP4-800G7.2, RPL34, RPL34P33, RPL37, RPL3P4, RPL7AP66, RPL7P5, RPS16P9, RPS3AP6, RPS4XP17, RWDD2A, SAA1, SAA2, SCUBE3, SELENOM, SERF1A, SESN1, SFRP2, SH3GL1P3, SH3YL1, SLC60A1, SLC66A3,
SLC6A14, SLPI, SMIM11, SMIM26, SMIM5, SMOC2, SPAG4, SPDYE10, SPON2, SPTBN5, SRGAP1, SRGAP3, STBD1, SULF1, SYT15, TAGLN, TATDN3, TCEAL1, TFF2, THBS1, THBS2, THBS4, TICAM2, TM4SF1, TM4SF5,
TMCC1, TMEFF2, TMEM191A, TMEM191B, TMEM42, TMEM61, TMEM71, TMEM91, TNC, TNFAIP8, TPD52L1, TPH1, TREH, TRIB3, TSPAN8, TVP23B, UNC80, VEGFA, VSNL1, WFDC10B, WFDC3, WNT11, ZNF277, ZNF503, ZNF846

Down-regulated or lower (250):
ABCC5, AC005336.4, AC005943.2, AC007325.2, ADAM10, AEN, AL022067.1, ALDH3A1, ALG3, ANKRD40, AP000275.65, ARHGAP31, ARL11, ARMC6, ARPC4-TTLL3, ATN1, ATP13A1, ATP6V1A, ATP6V1C1, ATXN7L3, AURKA, BABAM2, BIRC6, BIVM-ERCC5, BLM,
BOP1, BRCA1, BZW1P2, CALM3, CBLN1, CCDC86, CCNE1, CCNF, CDC20, CDCA5, CDKN2C, CDT1, CENPB, CENPO, CHKB-CPT1B, CHRAC1, CHTOP, CLPTM1, CLUH, CNOT3, COLGALT1, COPS6, CORO1A, CSK, CSTF2,
CTC-429P9.4, CTPS1, CYRIB, DCLRE1B, DDIAS, DDX39A, DDX41, DDX56, DHFRP1, DNMT1, DPH2, DUSP7, E2F1, E2F2, ELOVL5, EPC2, EPN3, ESPL1, EXO1, EXOSC9, FABP5P7, FADS1, FAM169A, FANCA, FBXL14,
FMC1-LUC7L2, FOXM1, FUBP1, FUT7, GCOM1, GINS4, GNA13, GPR15LG, GRB2, GRINA, GSTA1, HASPIN, HDGF, HGH1, HMGB1P5, HNF1A, HNRNPA3, HNRNPA3P6, HR, HROB, HSD3B1, ID1, ID2, ID3, IGSF10,
IL2RG, IMMT, IPO4, IPO7, IQGAP2, IRAK1, ISCA1P1, JHY, KBTBD8, KIF18B, KIF20A, KIF27, KIF2C, KLF7, KPNB1, LAMP1, LMNB1, LMNB2, LRP8, LYAR, MAPRE1, MAT2A, MAZ, MBNL1, MCM3,
MCM5, MED24, MELK, METAP1D, MOCS1, MPP1, MYBL2, NAA15, NCBP1, NCDN, NCOA2, NDUFC2-KCTD14, NME1-NME2, NMT1, NOC2L, NOP2, NRDC, NUAK2, NUCLEOLIN, NUFIP1, NUP153, NUP188, NUP210, OAS3, PA2G4,
PAQR4, PAQR8, PDF, PELP1, PI4KA, PIK3R2, PKD1P1, PLA2G4A, PLEKHF1, PLK1, POLA2, POLE2, POLR1G, PPM1G, PPP2R1A, PPP5C, PPP6R1, PRCC, PRDX1, PREX1, PRPF19, PSMC4, PSMD1, PSMD3, PTDSS1,
PTP4A3, PURA, PURB, RAB35, RAMACL, RECQL4, RNF220, RP11-1035H13.3, RP11-1280N14.3, RP11-343C2.11, RP11-500M8.7, RP11-550F7.1, RP11-651P23.4, RP13-33H18.1, RPS4XP7, RPUSD1, RRP9, RRS1, RTEL1-TNFRSF6B, RUVBL2, SAPCD2, SEMA4A, SETD1A, SF3A3, SF3B2,
SH3BP1, SIGMAR1, SIRPA, SNX1, SNX5, SP6, SPCS2P4, SRM, SRSF1, STAT1, STEAP3, STMN3, TACC3, TAF6, TEX261, TGIF2-RAB5IF, TGM3, THEM6, TICRR, TIGD5, TIMELESS, TLN1, TMEM185B, TOMM40, TOMM40L,
TPM3, TRAP1, TRMT61A, TTLL12, TUBA4A, TUBB, TUBB4B, TUBG1, U2AF1, UBAP2L, UBE2F-SCLY, UBE2Q1, UQCRFS1P1, UTP4, VARS1, VPS45, WDCP, XRCC3, XXBAC-BPG32J3.20, ZBTB45P2, ZNF177, ZNF207, ZNF281, ZNF625-ZNF20, ZNF852

Set: Cabozantinib C-Met Vegfr2 Explant GSE60939 1
Study: GSE60939
